Organism: Homo sapiens
Source: Enrichr library LINCS L1000 Chem Pert
Set type: genes differentially expressed after treatment with a drug or compound
Resource: https://clue.io/

Up-regulated or higher (59):
- ADD3 (adducin 3)
- ADGRG6 (adhesion G protein-coupled receptor G6)
- AKR1C3 (aldo-keto reductase family 1 member C3)
- ATP9A (ATPase phospholipid transporting 9A)
- BEX3 (brain expressed X-linked 3)
- BTBD3 (BTB domain containing 3)
- CAMK2N1 (calcium/calmodulin dependent protein kinase II inhibitor 1)
- CASP1 (caspase 1)
- CEBPA (CCAAT enhancer binding protein alpha)
- CEBPD (CCAAT enhancer binding protein delta)
- CLEC2B (C-type lectin domain family 2 member B)
- CTSK (cathepsin K)
- CXADR (CXADR cell adhesion molecule)
- DDIT4 (DNA damage inducible transcript 4)
- DUSP1 (dual specificity phosphatase 1)
- EFNA1 (ephrin A1)
- ETFB (electron transfer flavoprotein subunit beta)
- ETV1 (ETS variant transcription factor 1)
- FBLN1 (fibulin 1)
- FCGBP (Fc gamma binding protein)
- GAS1 (growth arrest specific 1)
- GCH1 (GTP cyclohydrolase 1)
- GNG11 (G protein subunit gamma 11)
- HEY1 (hes related family bHLH transcription factor with YRPW motif 1)
- HOXA5 (homeobox A5)
- ID1 (inhibitor of DNA binding 1)
- IFIT1 (interferon induced protein with tetratricopeptide repeats 1)
- IFRD2 (interferon related developmental regulator 2)
- IGL (immunoglobulin lambda locus)
- IL13RA2 (interleukin 13 receptor subunit alpha 2)
- IRS2 (insulin receptor substrate 2)
- KIT (KIT proto-oncogene, receptor tyrosine kinase)
- LAPTM4B (lysosomal protein transmembrane 4 beta)
- LGALS3BP (galectin 3 binding protein)
- LXN (latexin)
- LY6E (lymphocyte antigen 6 family member E)
- MINPP1 (multiple inositol-polyphosphate phosphatase 1)
- MUC1 (mucin 1, cell surface associated)
- NR4A1 (nuclear receptor subfamily 4 group A member 1)
- NR4A2 (nuclear receptor subfamily 4 group A member 2)
- P4HTM (prolyl 4-hydroxylase, transmembrane)
- PDCD4 (programmed cell death 4)
- PHKA1 (phosphorylase kinase regulatory subunit alpha 1)
- PRKACB (protein kinase cAMP-activated catalytic subunit beta)
- PRODH (proline dehydrogenase 1)
- PSPH (phosphoserine phosphatase)
- RAB31 (RAB31, member RAS oncogene family)
- RHOBTB3 (Rho related BTB domain containing 3)
- RNASE2 (ribonuclease A family member 2)
- SCPEP1 (serine carboxypeptidase 1)
- SERPINF1 (serpin family F member 1)
- SIK1 (salt inducible kinase 1)
- SPRED2 (sprouty related EVH1 domain containing 2)
- SULT1A1 (sulfotransferase family 1A member 1)
- SYNE2 (spectrin repeat containing nuclear envelope protein 2)
- TMT1A (thiol methyltransferase 1A)
- TOB1 (transducer of ERBB2, 1)
- TSPAN1 (tetraspanin 1)
- ZNF331 (zinc finger protein 331)

Down-regulated or lower (61):
- UAP1 (UDP-N-acetylglucosamine pyrophosphorylase 1)
- RDH11 (retinol dehydrogenase 11)
- ACTN1 (actinin alpha 1)
- NPR3 (natriuretic peptide receptor 3)
- NRN1 (neuritin 1)
- EIF4G1 (eukaryotic translation initiation factor 4 gamma 1)
- IGFBP4 (insulin like growth factor binding protein 4)
- CCL18 (C-C motif chemokine ligand 18)
- PRSS23 (serine protease 23)
- TFAP2B (transcription factor AP-2 beta)
- EDN1 (endothelin 1)
- TFF3 (trefoil factor 3)
- ANXA2P2 (annexin A2 pseudogene 2)
- FGFR2 (fibroblast growth factor receptor 2)
- MSMO1 (methylsterol monooxygenase 1)
- ZNF274 (zinc finger protein 274)
- SQLE (squalene epoxidase)
- ENOPH1 (enolase-phosphatase 1)
- HMOX1 (heme oxygenase 1)
- VDAC1 (voltage dependent anion channel 1)
- DACT1 (dishevelled binding antagonist of beta catenin 1)
- TPM4 (tropomyosin 4)
- SLC2A1 (solute carrier family 2 member 1)
- TPM1 (tropomyosin 1)
- SC5D (sterol-C5-desaturase)
- OXSR1 (oxidative stress responsive kinase 1)
- MOK (MOK protein kinase)
- HMGCR (3-hydroxy-3-methylglutaryl-CoA reductase)
- SLC1A1 (solute carrier family 1 member 1)
- FCGR3B (Fc gamma receptor IIIb)
- SCD (stearoyl-CoA desaturase)
- TFRC (transferrin receptor)
- CXCL8 (C-X-C motif chemokine ligand 8)
- THBS1 (thrombospondin 1)
- PARP2 (poly(ADP-ribose) polymerase 2)
- BCAT1 (branched chain amino acid transaminase 1)
- PNP (purine nucleoside phosphorylase)
- PALLD (palladin, cytoskeletal associated protein)
- IGFBP3 (insulin like growth factor binding protein 3)
- HMGCS2 (3-hydroxy-3-methylglutaryl-CoA synthase 2)
- UFM1 (ubiquitin fold modifier 1)
- SERPINE1 (serpin family E member 1)
- NCF2 (neutrophil cytosolic factor 2)
- SMURF2 (SMAD specific E3 ubiquitin protein ligase 2)
- KLK6 (kallikrein related peptidase 6)
- AQP9 (aquaporin 9)
- LDLR (low density lipoprotein receptor)
- TUBB2A (tubulin beta 2A class IIa)
- PYCR1 (pyrroline-5-carboxylate reductase 1)
- GLIPR1 (GLI pathogenesis related 1)
- SMYD2 (SET and MYND domain containing 2)
- SDC2 (syndecan 2)
- TM4SF1 (transmembrane 4 L six family member 1)
- HMGCS1 (3-hydroxy-3-methylglutaryl-CoA synthase 1)
- CA12 (carbonic anhydrase 12)
- EPHB2 (EPH receptor B2)
- AK4 (adenylate kinase 4)
- ECI2 (enoyl-CoA delta isomerase 2)
- STC2 (stanniocalcin 2)
- ME1 (malic enzyme 1)
- F13A1 (coagulation factor XIII A chain)

Gene list: LJP007 HA1E 24H-dasatinib-0.37
